Gene set: CPC013 SKB 24H-trichostatin a-10.0
Species: Homo sapiens
Database: Enrichr library LINCS L1000 Chem Pert
Set type: genes differentially expressed after treatment with a drug or compound
Resource: https://clue.io/

Up-regulated or higher (168):
BMP15, CDC14B, ARL4C, BABAM2, PAICS, NOL3, COL6A3, CMPK1, EIF4EBP1, ACOT9, DUSP1, GNAQ, ANGPTL2, TCP10L3, ACAT2, PLXND1, ZNF287, FRMD4B, ERBB2, ITGB2, HSPH1, ANXA7, ELAVL4, DHRS12, LSM14A,
GOLGA1, KRIT1, PTK2B, SLC35F6, TOR1A, FAM50B, PLEKHM1, TMEM230, CLSTN1, COL1A1, APMAP, SEPTIN6, ASS1, TMEM97, NAXD, NPFF, ADAM3A, COPS7B, KEAP1, AKAP1, EPS8L1, CA5BP1, CA12, ABCD1, BCL7B,
MIF, HNRNPH2, SLC35B1, FOXK2, HFE, NFKB2, FAS, RETREG2, CALM1, FN1, BRCA2, MTF2, RMC1, C1QA, CARMIL1, TMEM259, KCNK10, HMCES, GNAI3, CA9, C1QB, HLA-DRA, GRK5, COPS8, TLR5,
MELK, C6orf62, ALG8, CES2, ALMS1, BNC2, DRG1, PTK2, PSORS1C2, BEST2, C6orf120, APBB2, KNOP1, ZNF91, CCND2, CENPN, FKBP3, GK, BHMT2, NIBAN1, GHR, CACNA1D, DPY19L2P2, ARPP19, ENPP1,
AKAP13, PPIG, CCL18, PPP1R3D, ZNF862, C9ORF38, ST6GALNAC2, DNPH1, AGBL2, CD1B, CNOT4, ZNF586, AMZ2, AURKA, FGF12, AMT, DCTN5, CAPRIN2, ABCC6, DSG2, IPO13, CREBL2, AGPAT1, ADD3, DAG1,
CAPN6, ATRN, ELK1, CLEC16A, C14orf93, MAP3K4, NXT1, NT5DC2, STUM, PNP, TNFRSF4, HNRNPL, AKT1, AGFG1, TENT4A, RIPOR1, DLK2, GP9, TAF7L, AOX1, BCAT1, CYP21A2, FAM117A, DHX32, ARNT,
MINDY1, DKK3, CANT1, MCOLN1, ARID1A, NOTCH1, CDK1, SPAG7, DYNLL1, HMGXB4, ARHGAP28, CDKN2A, CPNE3, CTNNA1, TEDC2, KCNQ1, NUDCD3, PIK3R3

Down-regulated or lower (190):
CRTC1, PCLAF, BRD4, ZNHIT3, BLCAP, BICD2, CLCA1, DNAJC6, EP300, CDH6, CCZ1, IGFALS, NCKAP1, BCS1L, ATP8A1, ZNF84, AAMDC, AKAP13, IL1A, NAV2, IER3IP1, VAMP2, POLR1HASP, ATXN3, ALX3,
YME1L1, ISG20, BHLHE40, EPRS1, GRM5, PPAN, ZNF132, ARHGAP33, CD81, KDM4A, MNAT1, CYTH2, FOXG1, CEBPA, AARSD1, ADD3, AKT3, ABCF2, DICER1, ZNHIT1, HINT1, LPCAT4, HNRNPA3, MVB12B, TAPBPL,
MAGOHB, JPT2, ZNHIT2, HDAC6, IGFBP1, ADSL, GABBR2, APOBEC3G, AIMP2, OAZ2, HAX1, NOSIP, MEAK7, CACYBP, IL12A, ENTREP3, ADH5, DMAC2L, ZSCAN12, LAMB4, TESK1, ARL2BP, EIF4G1, LGI1, ID3,
CYSLTR2, ATF4, KBTBD2, TAX1BP1, TCERG1, DOCK6, ATMIN, NR2F6, FOSL1, CASKIN2, MFAP3L, ATP8B2, ID4, CORT, PPIA, NUP98, PRDM5, ZPBP, KRT10, GAPDH, MFNG, AGAP2, CA4, CALY, NPHS1,
PPP2R5D, ATP2A3, IFNA14, KNL1, PDE4DIP, NTRK2, CDC45, HRH3, ZNF79, HLA-DMA, CD247, NPHS2, SH3BP5, NUP133, CCT8L2, RADX, AASDHPPT, DENR, ZNF787, FRMPD4, ATRAID, ABI2, NPAS2, EIF3M, MOG,
DDX31, GAP43, ZNF839, ICAM2, IL22RA1, ALG12, TCF3, PPP1CA, EPS8L3, TM9SF1, PTGDR, LILRB3, FAM131B, ILK, ACTR2, VCL, TOP2A, LILRB2, UTP25, KIR2DL2, BCR, TCF12, KIF5C, ACVR1, CD52,
LSM5, ANK2, MPP3, OXSM, GNAT1, PLK1, NUDT21, PTH, CDC14A, APRT, ERBIN, ZP2, ZNF783, ATP6V1C1, CFLAR, DNAJC12, PPFIBP2, NPHP4, CD24, ZNHIT6, BOP1, CNOT7, MMP2, ZNRF4, HBB,
ALMS1, KLK2, BMP4, CDC27, SHB, NUCB2, HSD17B11, LINC01565, ZNF93, PTGER3, CYTH1, DGCR6L, CAD, CLN3, ZRSR2
